Gene set: CPC015 MCF7 24H-cgk 733-10.0
Species: Homo sapiens
Database: Enrichr library LINCS L1000 Chem Pert
Set type: genes differentially expressed after treatment with a drug or compound
Resource: https://clue.io/

Up-regulated or higher (94):
- MAIP1 (matrix AAA peptidase interacting protein 1)
- CTRB2 (chymotrypsinogen B2)
- CRCP (CGRP receptor component)
- SIGLEC8 (sialic acid binding Ig like lectin 8)
- DDX18 (DEAD-box helicase 18)
- AKR7A2 (aldo-keto reductase family 7 member A2)
- DYNC2LI1 (dynein cytoplasmic 2 light intermediate chain 1)
- USP14 (ubiquitin specific peptidase 14)
- SNCA (synuclein alpha)
- CYP2E1 (cytochrome P450 family 2 subfamily E member 1)
- IL21R (interleukin 21 receptor)
- GRID2 (glutamate ionotropic receptor delta type subunit 2)
- TRIM13 (tripartite motif containing 13)
- PNP (purine nucleoside phosphorylase)
- TAF1A (TATA-box binding protein associated factor, RNA polymerase I subunit A)
- TBC1D1 (TBC1 domain family member 1)
- ABCA5 (ATP binding cassette subfamily A member 5)
- STK10 (serine/threonine kinase 10)
- DTL (denticleless E3 ubiquitin protein ligase adapter)
- CBLL1 (Cbl proto-oncogene like 1)
- FSD1 (fibronectin type III and SPRY domain containing 1)
- DICER1 (dicer 1, ribonuclease III)
- ADAMTS7 (ADAM metallopeptidase with thrombospondin type 1 motif 7)
- PLCE1 (phospholipase C epsilon 1)
- RNF34 (ring finger protein 34)
- CAV2 (caveolin 2)
- LAP3 (leucine aminopeptidase 3)
- AKR1C2 (aldo-keto reductase family 1 member C2)
- FERRY3 (FERRY endosomal RAB5 effector complex subunit 3)
- GNL3L (G protein nucleolar 3 like)
- ADH5 (alcohol dehydrogenase 5 (class III), chi polypeptide)
- EPN2 (epsin 2)
- FBXL12 (F-box and leucine rich repeat protein 12)
- GUCY1B1 (guanylate cyclase 1 soluble subunit beta 1)
- PROS1 (protein S)
- SLC25A13 (solute carrier family 25 member 13)
- DNMT3L (DNA methyltransferase 3 like)
- GREM2 (gremlin 2, DAN family BMP antagonist)
- AMACR (alpha-methylacyl-CoA racemase)
- INVS (inversin)
- COX16 (cytochrome c oxidase assembly factor COX16)
- BHLHE40 (basic helix-loop-helix family member e40)
- ASRGL1 (asparaginase and isoaspartyl peptidase 1)
- TANK (TRAF family member associated NFKB activator)
- PTK2B (protein tyrosine kinase 2 beta)
- SLC27A3 (solute carrier family 27 member 3)
- CALM1 (calmodulin 1)
- CPD (carboxypeptidase D)
- EI24 (EI24 autophagy associated transmembrane protein)
- BTF3P11 (basic transcription factor 3 pseudogene 11)
- ABHD2 (abhydrolase domain containing 2, acylglycerol lipase)
- ETV2 (ETS variant transcription factor 2)
- FOXC2 (forkhead box C2)
- PMM2 (phosphomannomutase 2)
- APOE (apolipoprotein E)
- CCR9 (C-C motif chemokine receptor 9)
- MAGOHB (mago homolog B, exon junction complex subunit)
- PAX4 (paired box 4)
- BNC2 (basonuclin zinc finger protein 2)
- IL16 (interleukin 16)
- LOXL1 (lysyl oxidase like 1)
- ARID5B (AT-rich interaction domain 5B)
- PPARG (peroxisome proliferator activated receptor gamma)
- HSD17B11 (hydroxysteroid 17-beta dehydrogenase 11)
- ERLIN1 (ER lipid raft associated 1)
- DAPK1 (death associated protein kinase 1)
- ARHGAP12 (Rho GTPase activating protein 12)
- APBB2 (amyloid beta precursor protein binding family B member 2)
- DCAF10 (DDB1 and CUL4 associated factor 10)
- CDHR1 (cadherin related family member 1)
- CALU (calumenin)
- ABCA6 (ATP binding cassette subfamily A member 6)
- UBQLN2 (ubiquilin 2)
- AASS (aminoadipate-semialdehyde synthase)
- PRKAG2 (protein kinase AMP-activated non-catalytic subunit gamma 2)
- RRP8 (ribosomal RNA processing 8)
- GAPDH (glyceraldehyde-3-phosphate dehydrogenase)
- ADCY2 (adenylate cyclase 2)
- CACNG5 (calcium voltage-gated channel auxiliary subunit gamma 5)
- HNF4G (hepatocyte nuclear factor 4 gamma)
- CEP76 (centrosomal protein 76)
- SYNGR3 (synaptogyrin 3)
- FUS (FUS DNA/RNA binding protein)
- CYP2W1 (cytochrome P450 family 2 subfamily W member 1)
- SPICE1 (spindle and centriole associated protein 1)
- REEP5 (receptor accessory protein 5)
- ADRA1A (adrenoceptor alpha 1A)
- GTF2H3 (general transcription factor IIH subunit 3)
- ESR1 (estrogen receptor 1)
- HNRNPH2 (heterogeneous nuclear ribonucleoprotein H2)
- CCL25 (C-C motif chemokine ligand 25)
- RPA2 (replication protein A2)
- ARHGAP19 (Rho GTPase activating protein 19)
- COLGALT2 (collagen beta(1-O)galactosyltransferase 2)

Down-regulated or lower (168):
AAK1 ACOT13 ACOX1 ACTA1 ACTB ACTR5 ADAM3A ADAM5 ADCY1 ADGRA2 ADGRE3 ADRB2 ALAD ALOX12 ALOX12B ALOX5 AMD1 AMH ANKHD1 ANKLE2 ANKRA2 ANKRD12 ANKRD2 ANKRD27 ANXA3
AP4S1 APAF1 APOA1 APP APPBP2 ARAP3 ARHGAP26 ARHGDIB ARL1 ARMC8 ARSB ASB1 ASB8 ASNS ASTN1 ATP5MJ ATP6V1A ATP6V1D ATP8B4 ATP9A BABAM2 BCAR3 BCAT1 BCL2 BCL6
BFSP2 C22orf31 C2CD2 CACNG1 CALR CAPNS1 CAPRIN1 CASK CCDC33 CD164 CD47 CDC16 CDH18 CDKL5 CENPA CES3 CETP CLSTN1 CNOT4 CNTLN COL4A6 COL5A1 COX5B COX6A1 CPA2
CRK CYP1A1 CYP2C9 DAXX DBN1 DCAKD DDOST DDR1 DDX19A DDX27 DEGS1 DENND1B DLX4 DNAJC9 DR1 DUSP3 DYNC1H1 DYNLL1 EED EIF4EBP1 EIF4G1 FERMT2 FGFR2 FLAD1 FLJ11292
FOLH1 FRAT1 FRAT2 FUBP1 FUT2 FXYD3 GABPB1 GABRG2 GAS7 GDF2 GFI1B GK GMIP GML GNAS GNB3 GPATCH3 GPLD1 GPX7 GTF2A1 GTF2H4 GUCA2B GUCY1A2 H2AC4 H2AC6
H2AC8 H2BC9 HLA-DMA HOXC4 IKBKE IL1B IL1R1 JMJD6 KEAP1 KIFBP LAGE3 LINC01565 LSR MAPKAPK5 MBTPS1 MLLT11 MOG MRM2 NALF2 NUP210 OXCT1 P2RY13 PAFAH1B3 PEX11A PIN1
PIP4K2B POP4 PSME2 PTPN21 PTPRC RALA RETREG1 RETREG2 RPL39L SACK1E SATB1 STAT5B TFDP1 TGFBR2 TIMM17B TIMM9 TRAM2 ZC2HC1C
